# BCL3 OE human GSE60551 sample 1314

Organism: Homo sapiens
Source: Enrichr library Gene Perturbations from GEO
Set type: genes differentially expressed after knockdown, knockout, mutation or overexpression of the named gene
Resource: http://www.ncbi.nlm.nih.gov/geo/

Up-regulated or higher (355):
PLXNB2, IL18, AKR1C1, SCD, CRIP1, TUBB3, PKP3, SOD1, H3P6, EIF4G2, SLC38A2, GALE, GPNMB, PPP2CA, AGRN, FAT1, IGF2BP2, SPINT2, OAZ1, OAT, BLCAP, SERPINB5, ID3, LRP10, NEFL,
CIAO2B, LTB4R, RRM1, NFE2L2, UNC5B, AMIGO2, ZNF160, KIF5B, CTNNA1, NPIPB5, PLTP, PSAP, KRT13, CSTB, TMA7, NBL1, RPS29, CBX3, ACKR3, TMSB10, FBXW12, TIMP1, ALDH3A1, CTSH, ZNF721,
MYL6, IFT25, TMBIM6, ARHGDIB, SPRR1B, DUSP4, PLEK2, PI4KAP1, CYP4B1, UPP1, COL17A1, TOB1, UBE4A, MATN2, S100A6, S100A2, RAP2B, TSKU, RPS5, CES2, PRC1, RPS27A, SPRR1A, NACA4P, NPDC1,
FLNA, TMEM258, NFE2L1, HNRNPAB, PCDH1, SELENOW, CIB1, HSPB8, H1-10, THBD, TXN, MYH9, GLUL, SCEL, PFKP, PKD1P1, ECM1, RPL21, CLEC2B, KLF5, GTF2IP1, RNF128, CAPN2, ARPC5L, LAMB3,
DYNC1H1, TRMT112, ASAP2, CTSB, SDCBP, PNMA1, TMSB4X, BCAP31, AQP3, SPINK5, UBA1, ACTN1, FGFBP1, JPT1, DUOX1, SPRR3, CEP55, CST3, CYP26B1, NMU, SETD1B, ARPC3, TALDO1, RXRA, GALNT12,
PORCN, CAPRIN2, CLDN8, MIR1244-3, RPL36AL, SERINC5, AGR2, CTSA, BAG6, CDIPT, SULT1A4, NPIPB3, CXCL8, ALDH1A3, PTTG1IP, SAC3D1, BZW1, ID2, GABRE, CD63, SLC35E2B, MAOA, KLK5, PSMB6, AOPEP,
CTNND1, RPS8, TSC22D1, JAG2, EFNA1, MYD88, AHNAK2, HEY1, GPR87, KIF14, PLOD3, ATP8B1, RAC1, SARAF, LAMA5, NAA50, ANXA1, LBR, AP2M1, ABLIM1, PKM, PDLIM1, GADD45A, FAU, CAV1,
EPHB6, TUBB4B, SPG7, SRSF11, PSMC6, RNH1, GSTP1, FLNB, LIMA1, OSBPL3, RPL36, UGT1A10, RHBDF1, CLIC1, UFD1, ZNF185, CTSD, SNRPG, IARS2, CLU, GPX2, YBX1, S100P, IVL, IGFBP7,
PEBP1, LRRFIP1, HGS, LPCAT4, PRR11, TJP1, DKK1, NGRN, SERINC1, SPTLC1, DHRS9, GALNT2, ST14, ITGB4, ACTN4, CAPNS1, ID2B, CTSV, FTL, SSH3, CDK2AP1, HNRNPA2B1, CA2, RPL24, NR2F2,
SLC25A24, DUSP14, SAT1, HRAS, APLP2, RAP1B, HINT1, TSPAN1, BASP1, TNS3, GALNT1, ASS1, PTBP1, ERH, LIPA, CAPZA1, TIMP3, NQO1, ENTPD6, EVPL, RHOC, CTNNAL1, CDC25B, REEP4, ACTG1,
MPRIP, ODC1, ADM, LASP1, SDC1, HDAC1, NEDD8, IER2, CTR9, TMPRSS4, ARPC2, ADIRF, PTGS1, COX5A, H2BC12, UBE2A, NOTCH2NLA, JMJD7-PLA2G4B, UGT1A4, HS3ST1, LSR, RPS26, DAAM1, RPS25, TRIM28,
PFKFB3, MFAP5, FSCN1, IGFBP3, ATP6AP1, CSTA, RPLP2, MYL12B, NUCB2, SRP14, TNFRSF21, TGFB1I1, CALR, SREBF1, SDC4, RPL5, MMP28, GPX1, PYGB, ADAMTS1, MIR22HG, NMRK1, SLIRP, MKNK2, PARP4,
ABHD3, ADORA2B, SNRPD3, SPTAN1, AP1G2, NDFIP1, ANXA8, NDRG1, JUP, MXRA7, SULT1A1, CDV3, KRT6C, HSPB1, ANXA11, REXO2, RPL13, RPS11, GNAS, SNRPE, PERP, CLSTN1, SPON2, LGALS7B, FXYD3,
TMBIM1, RND3, CEMIP, CD81, CCNI, DDX5, CCND1, PIEZO1, TCEAL9, ALPP, RCN1, CSRP2, DUSP6, B4GALT4, TRIM16, AKR1C2, HMGB2, TSPAN3, EFEMP1, KRT17, TAF10, F3, ANXA3, ATP5F1E, MXRA5,
CAVIN1, MAL, COTL1, MAP7D1, NDUFA1

Down-regulated or lower (245):
ACADVL, ADGRA3, ALCAM, ANKRD10, ANXA2, APOBEC3B, ATP1B3, ATP5F1A, ATP5F1B, ATP5F1C, B2M, B4GALT5, BEX3, BSG, BTF3, C6orf62, CAMK2N1, CANX, CAST, CCNB1, CCT2, CCT5, CD59, CD9, CD99,
CDH3, CEBPB, CHST15, CKAP4, CLDN7, COX6A1, CTSC, CXCL1, CYC1, CYCS, DDR1, DDX21, DDX39A, DDX47, DDX60, DHCR24, DSE, DSG2, DSP, DUSP10, DYNLL1, DYNLT3, EEF1A1, EEF1A1P9, EEF1G,
EEF2, EFNB2, EGFR, EIF2S2, EIF4A2, EIF5A, EMP1, EMP2, ENO1, EPCAM, EPS8L2, EXTL2, F2RL1, FJX1, FKBP11, FLG, FN1, FOLR1, FOSL1, FOXD1, FTH1, FTH1P5, GALNT6, GALNT7, GAPDH,
GARS1, GPRC5A, GSN, HCAR3, HELLS, HIF1A, HLA-A, HLA-B, HLA-C, HLA-E, HLA-F, HLA-G, HLA-J, HNRNPA1, HNRNPA1P10, HSD17B12, HSP90B1, HSPA1A, HSPA5, HSPA8, HSPD1, IARS1, ID1, IER3, IFITM1,
IFITM3, IGFBP6, ILK, IRF6, ITGA2, ITGA6, JAG1, KLF4, KLK10, KRT1, KRT10, KRT14, KRT18, KRT4, KRT5, KRT6A, LAMA3, LAMC1, LAMC2, LAPTM4B, LDHA, LDHB, LGALS1, LGALS3BP, LGR4,
LOC100505584, LOC100507328, LTA4H, MALL, MARCKS, MDH1, MIF, MIR21, MMADHC, MMP9, MRPL3, MT1E, MT1F, MT1G, MT1H, MT1HL1, MT1X, MT2A, MYC, MYOF, NARS1, NFKBIA, NIBAN1, NOC3L, NOP56,
NPM1, NPTN, P4HA1, PABPC1, PABPC3, PANX1, PDCD10, PDIA3, PDIA6, PFN1, PGAM1, PGRMC1, PHB2, PI3, PKP1, PLAU, PLAUR, PMAIP1, PPIA, PPIB, PPP1CC, PRDX4, PRMT1, PROCR, PRSS23,
PSAT1, PSMA6, PTPRZ1, QARS, RAB38, RLIM, RNPEP, RPL12, RPL13A, RPL23A, RPL32, RPL37A, RPL39, RPL41, RPL6, RPL9, RPLP0, RPN2, RPS2, RPS20, RPS3, RPS3A, RPS4X, RPSA, S100A10,
S100A11, S100A8, SCGB1A1, SEC11A, SEMA3A, SERPINB1, SERPINB2, SERPINB7, SETP4, SFN, SLC16A1, SLC1A3, SLC20A1, SLC25A3, SLC25A36, SLC38A1, SLC3A2, SLC43A3, SLC7A1, SLC7A5, SLCO3A1, SPINT1, STAP2, STT3A, SUCO,
SVIL, TACSTD2, TFRC, TGFBI, THBS1, TM4SF1, TMEM123, TMX1, TNFRSF1A, TPT1, TRIM32, TUBB, U2AF1, UBB, UBC, VCL, XPO1, ZFP36L2, ZMPSTE24, ZNF706

Study: GSE60551
